LJP005 SKBR3 24H-radicicol-1.11
Homo sapiens, Enrichr library LINCS L1000 Chem Pert

Set type: genes differentially expressed after treatment with a drug or compound
Resource: https://clue.io/

Up-regulated or higher (100):
- POLR2C (RNA polymerase II subunit C)
- TTC39A (tetratricopeptide repeat domain 39A)
- PDLIM5 (PDZ and LIM domain 5)
- PDZK1 (PDZ domain containing 1)
- HSPD1 (heat shock protein family D (Hsp60) member 1)
- BNIP3 (BCL2 interacting protein 3)
- SV2C (synaptic vesicle glycoprotein 2C)
- PLK1 (polo like kinase 1)
- JARID2 (jumonji and AT-rich interaction domain containing 2)
- MAP2K6 (mitogen-activated protein kinase kinase 6)
- AHSA1 (activator of HSP90 ATPase activity 1)
- GABARAPL1 (GABA type A receptor associated protein like 1)
- LAMP3 (lysosome associated membrane protein 3)
- GPSM2 (G protein signaling modulator 2)
- UBXN7 (UBX domain protein 7)
- GPM6B (glycoprotein M6B)
- HMOX1 (heme oxygenase 1)
- EGF (epidermal growth factor)
- FSTL1 (follistatin like 1)
- CTSZ (cathepsin Z)
- PLCB4 (phospholipase C beta 4)
- OSBPL9 (oxysterol binding protein like 9)
- P3H2 (prolyl 3-hydroxylase 2)
- PDZD8 (PDZ domain containing 8)
- MFAP3L (microfibril associated protein 3 like)
- TOB1 (transducer of ERBB2, 1)
- HNRNPA0 (heterogeneous nuclear ribonucleoprotein A0)
- SEC62 (SEC62 preprotein translocation factor)
- EGFR (epidermal growth factor receptor)
- DKK1 (dickkopf Wnt signaling pathway inhibitor 1)
- DENND1B (DENN domain containing 1B)
- ENPP2 (ectonucleotide pyrophosphatase/phosphodiesterase 2)
- MYBPC1 (myosin binding protein C1)
- CA2 (carbonic anhydrase 2)
- UGCG (UDP-glucose ceramide glucosyltransferase)
- HSPA1A (heat shock protein family A (Hsp70) member 1A)
- NUDT9 (nudix hydrolase 9)
- FXR1 (FMR1 autosomal homolog 1)
- PSMD10 (proteasome 26S subunit, non-ATPase 10)
- RND3 (Rho family GTPase 3)
- AURKA (aurora kinase A)
- SFRP1 (secreted frizzled related protein 1)
- PHACTR2 (phosphatase and actin regulator 2)
- LEPR (leptin receptor)
- TNNC1 (troponin C1, slow skeletal and cardiac type)
- SLIT2 (slit guidance ligand 2)
- GRB14 (growth factor receptor bound protein 14)
- TPBG (trophoblast glycoprotein)
- ERBB4 (erb-b2 receptor tyrosine kinase 4)
- PTPN13 (protein tyrosine phosphatase non-receptor type 13)
- EMP3 (epithelial membrane protein 3 (MAM blood group))
- HSPA4L (heat shock protein family A (Hsp70) member 4 like)
- MDFIC (MyoD family inhibitor domain containing)
- ADO (2-aminoethanethiol dioxygenase)
- PSAT1 (phosphoserine aminotransferase 1)
- COL4A6 (collagen type IV alpha 6 chain)
- DNAJB1 (DnaJ heat shock protein family (Hsp40) member B1)
- SCARB2 (scavenger receptor class B member 2)
- SH3BP4 (SH3 domain binding protein 4)
- ELF5 (E74 like ETS transcription factor 5)
- SCGB2A2 (secretoglobin family 2A member 2)
- BAG3 (BAG cochaperone 3)
- ADRB2 (adrenoceptor beta 2)
- S100A10 (S100 calcium binding protein A10)
- HSPB8 (heat shock protein family B (small) member 8)
- SCGB1D2 (secretoglobin family 1D member 2)
- SPRR3 (small proline rich protein 3)
- KIF14 (kinesin family member 14)
- AKR1C1 (aldo-keto reductase family 1 member C1)
- TIMP3 (TIMP metallopeptidase inhibitor 3)
- SFTPD (surfactant protein D)
- FZD7 (frizzled class receptor 7)
- SFTPC (surfactant protein C)
- HSP90B1 (heat shock protein 90 beta family member 1)
- MINPP1 (multiple inositol-polyphosphate phosphatase 1)
- FZD2 (frizzled class receptor 2)
- BEX3 (brain expressed X-linked 3)
- DST (dystonin)
- EMP2 (epithelial membrane protein 2)
- AKR1C2 (aldo-keto reductase family 1 member C2)
- SLC39A8 (solute carrier family 39 member 8)
- SECISBP2L (SECIS binding protein 2 like)
- CRYZ (crystallin zeta)
- RHOBTB3 (Rho related BTB domain containing 3)
- ME1 (malic enzyme 1)
- TGM2 (transglutaminase 2)
- KIF20A (kinesin family member 20A)
- ACSM3 (acyl-CoA synthetase medium chain family member 3)
- PENK (proenkephalin)
- YWHAE (tyrosine 3-monooxygenase/tryptophan 5-monooxygenase activation protein epsilon)
- DEPDC1 (DEP domain containing 1)
- COL4A5 (collagen type IV alpha 5 chain)
- HSPH1 (heat shock protein family H (Hsp110) member 1)
- PTP4A1 (protein tyrosine phosphatase 4A1)
- RPL31 (ribosomal protein L31)
- EPHX1 (epoxide hydrolase 1)
- SLC6A14 (solute carrier family 6 member 14)
- ASPM (assembly factor for spindle microtubules)
- AUTS2 (activator of transcription and developmental regulator AUTS2)
- LANCL1 (LanC like glutathione S-transferase 1)

Down-regulated or lower (103):
- LMO3 (LIM domain only 3)
- LGALS4 (galectin 4)
- NRN1 (neuritin 1)
- GYPC (glycophorin C (Gerbich blood group))
- MYH11 (myosin heavy chain 11)
- SOBP (sine oculis binding protein homolog)
- CLDN7 (claudin 7)
- DEPP1 (DEPP autophagy regulator 1)
- CDC45 (cell division cycle 45)
- BMP2 (bone morphogenetic protein 2)
- PLAU (plasminogen activator, urokinase)
- SULF1 (sulfatase 1)
- AKAP12 (A-kinase anchoring protein 12)
- SYNGR3 (synaptogyrin 3)
- ZFPM2 (zinc finger protein, FOG family member 2)
- AEBP1 (AE binding protein 1)
- MAN1C1 (mannosidase alpha class 1C member 1)
- KLF2 (KLF transcription factor 2)
- RELB (RELB proto-oncogene, NF-kB subunit)
- GAP43 (growth associated protein 43)
- MMP9 (matrix metallopeptidase 9)
- SLC43A3 (solute carrier family 43 member 3)
- JUN (Jun proto-oncogene, AP-1 transcription factor subunit)
- AMDHD2 (amidohydrolase domain containing 2)
- SERPINE1 (serpin family E member 1)
- TMEM50B (transmembrane protein 50B)
- AKAP1 (A-kinase anchoring protein 1)
- NFKBIA (NFKB inhibitor alpha)
- GNAS (GNAS complex locus)
- SLC39A14 (solute carrier family 39 member 14)
- CCL2 (C-C motif chemokine ligand 2)
- NDUFB2 (NADH:ubiquinone oxidoreductase subunit B2)
- FOXG1 (forkhead box G1)
- PNP (purine nucleoside phosphorylase)
- RHOB (ras homolog family member B)
- SCN3A (sodium voltage-gated channel alpha subunit 3)
- RGS16 (regulator of G protein signaling 16)
- OSBPL10 (oxysterol binding protein like 10)
- NUP85 (nucleoporin 85)
- CNN1 (calponin 1)
- PDGFRA (platelet derived growth factor receptor alpha)
- EIF5A (eukaryotic translation initiation factor 5A)
- EML3 (EMAP like 3)
- RECQL (RecQ like helicase)
- DHRS2 (dehydrogenase/reductase 2)
- SOD2 (superoxide dismutase 2)
- TG (thyroglobulin)
- NXT1 (nuclear transport factor 2 like export factor 1)
- SAMD4A (sterile alpha motif domain containing 4A)
- YBX3 (Y-box binding protein 3)
- PLA2G2A (phospholipase A2 group IIA)
- PLN (phospholamban)
- FEN1 (flap structure-specific endonuclease 1)
- FILIP1L (filamin A interacting protein 1 like)
- PDE8B (phosphodiesterase 8B)
- PFKP (phosphofructokinase, platelet)
- PRSS2 (serine protease 2)
- PRKCD (protein kinase C delta)
- ACTG2 (actin gamma 2, smooth muscle)
- PXMP2 (peroxisomal membrane protein 2)
- JAG1 (jagged canonical Notch ligand 1)
- ID3 (inhibitor of DNA binding 3)
- CORO1A (coronin 1A)
- MDK (midkine)
- CCN2 (cellular communication network factor 2)
- LYZ (lysozyme)
- CLDN3 (claudin 3)
- WEE1 (WEE1 G2 checkpoint kinase)
- HHEX (hematopoietically expressed homeobox)
- SPON1 (spondin 1)
- FCGBP (Fc gamma binding protein)
- C3 (complement C3)
- CXCL8 (C-X-C motif chemokine ligand 8)
- SOX4 (SRY-box transcription factor 4)
- IER3 (immediate early response 3)
- MMD (monocyte to macrophage differentiation associated)
- NET1 (neuroepithelial cell transforming 1)
- ATF3 (activating transcription factor 3)
- EIF4EBP1 (eukaryotic translation initiation factor 4E binding protein 1)
- ARHGDIB (Rho GDP dissociation inhibitor beta)
- FABP5 (fatty acid binding protein 5)
- PYCR1 (pyrroline-5-carboxylate reductase 1)
- COMP (cartilage oligomeric matrix protein)
- ZFP36L2 (ZFP36 like 2 zinc finger CCCH-type)
- GRIA2 (glutamate ionotropic receptor AMPA type subunit 2)
- BHLHE41 (basic helix-loop-helix family member e41)
- CAMK2N1 (calcium/calmodulin dependent protein kinase II inhibitor 1)
- NAMPT (nicotinamide phosphoribosyltransferase)
- THBS2 (thrombospondin 2)
- ID2 (inhibitor of DNA binding 2)
- FXYD6 (FXYD domain containing ion transport regulator 6)
- INHBB (inhibin subunit beta B)
- SCG2 (secretogranin II)
- KLF6 (KLF transcription factor 6)
- MYBL2 (MYB proto-oncogene like 2)
- MYC (MYC proto-oncogene, bHLH transcription factor)
- HES1 (hes family bHLH transcription factor 1)
- RFTN1 (raftlin, lipid raft linker 1)
- F13A1 (coagulation factor XIII A chain)
- PSMB9 (proteasome 20S subunit beta 9)
- CPE (carboxypeptidase E)
- ADIPOQ (adiponectin, C1Q and collagen domain containing)
- TRIM9 (tripartite motif containing 9)
